LJP008 HEPG2 24H-GSK-J2-10
Homo sapiens, Enrichr library LINCS L1000 Chem Pert

Set type: genes differentially expressed after treatment with a drug or compound
Resource: https://clue.io/

Up-regulated or higher (35):
ASS1, BCL11A, CHST2, COL9A2, COL9A3, COX7A1, CXCL13, CYP1A1, DMD, DNTTIP2, EPHB2, FEZ2, GABRP, HOXB6, ITPR1, LGR5, LPAR6, LTF, LY75, MMP7, PIP, PROM1, PTGER4, RARRES1, RUBCNL,
SERPINB9, SLC15A2, SLC5A6, SLPI, SORBS2, SOX9, SYNM, TARP, TRIM2, ZNF589

Down-regulated or lower (40):
TXNL4B MAN2A1 DPYSL2 PXMP2 STC1 TYRP1 VCAN STC2 GNG11 BEX1 TFF3 ATP13A3 EXOSC4 COL15A1 SON TFPI2 BASP1 AREG FBN1 SFRP1 SPARC TPBG CA12 LSR CD24
THBS1 TIMP3 TFF1 SST TNFRSF11B ARG1 IFRD2 COL1A1 PXDN TUSC3 SLC27A3 FN1 IQGAP1 CXCL12 EREG
